LJP006 HS578T 24H-PD-0325901-10
Homo sapiens, Enrichr library LINCS L1000 Chem Pert

Set type: genes differentially expressed after treatment with a drug or compound
Resource: https://clue.io/

Up-regulated or higher (89):
A2M, ABHD4, ACTA1, ADIRF, ALDH1B1, AOPEP, APOB, ARG2, ARID5B, ASPN, ASS1, ATF3, ATP1B1, BCL11A, BRD4, BTG2, C3, CADM1, CD58, CDKN1A, CEBPD, CFB, CKB, CLU, COL11A1,
COL4A5, CRYAB, CXADR, DDR1, DSP, EFNA1, EPHX1, F13A1, FABP4, FAM162A, FBLN1, FGFR2, FHL1, FOLR1, FZD5, GLUL, GPM6B, GSN, H1-2, H2AC6, H2BC12, H2BC5, HAMP, HLA-DQA1, HSPB8,
IL1R1, IL32, INSR, JAG1, KRT14, KRT8, LMOD1, MT1E, MT1X, MTSS1, MUC1, MXI1, MYCN, NNMT, NUPR1, NXN, ORM1, PCP4, PDCD4, PDIA5, PPBP, RARRES2, RELN, S100A8, S100A9,
SAMSN1, SELENBP1, SELENOP, SLC25A4, SLC30A1, SSBP2, STOM, TF, TNNC1, TPD52L1, TSC22D3, UBXN4, VTCN1, ZNF423

Down-regulated or lower (104):
VRK1 RARRES1 PARP2 MCM2 MYC FOXM1 NAV3 STX1A NDC80 ASF1B CCNB2 MELK MCM4 TK1 PLK1 LDHB SPRY4 RFC2 MCM3 TMEM158 UBE2S LIG1 ST3GAL5 PCNA FOSL1
NR2F2 EFHD2 MAFF PHLDA2 CDC6 ZWINT EZH2 MYBL1 CDC25A CDK1 PRC1 MAD2L1 SPRY2 IFRD2 RACGAP1 RRM1 GINS2 SPRED2 HMGB2 ALDH1A1 POLE2 ECT2 HMGA1 STEAP1 DHFR
TOP2A ATAD2 PCLAF DKK1 CDC45 TRIP13 PHLDA1 DCK LPAR1 MAP7 NET1 POLA2 RFC3 PBK HJURP SERPINE1 YKT6 GINS1 RRM2 F3 HSPA8 RAD51 PSPH UBE2C RAD51AP1
MCM6 DUSP6 KIF18B CENPU CEP55 TFPI2 FANCI BUB1 TYMS NPY FEN1 NRP1 CXCL8 ALDH1A3 MCM5 SMURF2 CXCL1 TCN1 SLC16A3 USP1 MCM7 TTK CCND1 EPS8 NCAPG2
DTL COL6A3 CCNA2 MCM10
